# SOX4_KD_GDS2193_37_human_adenoid cystic carcinoma derived cells ACC3

Organism: Homo sapiens
Source: Harmonizome dataset GEO Signatures of Differentially Expressed Genes for Gene Perturbations
Set type: gene perturbation
Association: gene-gene associations by differential expression of gene A following perturbation of gene B
Measurement: gene expression by microarray

Increased expression (243):
ABCA6, ABI3BP, ABL2, ACHE, ACR, ADM, ALDH1A1, ALOX15, AMOT, AMPD3, ANGPTL4, ANKRD36BP2, ANO1, ANXA4, ARSB, ASF1A, ASPN, ATF3, ATP6V0B, BHLHE40, BIRC7, BTC, BTG1, BTN2A1, C1S,
CACNA1F, CAPN11, CAPRIN2, CCDC81, CCL20, CCL27, CCNG2, CDH20, CDKN1A, CHIC2, CKAP4, CLCN2, CMKLR2, CNGA3, CNGB3, COG4, COL8A2, CRNKL1, CRYBA2, CSF2, CSF3, CT62, CTDSP2, CXCL2, CXCL3,
CXCR4, CYP26B1, CYP2D6, CYP2W1, CYREN, DACT1, DBH, DCC, DCHS2, DCP2, DDIT3, DDX21, DEFA4, DNAH6, DNAH9, DNAJB2, DNASE2, DPEP2, DSC3, DUSP5, DUSP6, DYRK3, EFNA1, ELOB, ENO2,
ENTPD3, EPB41L4B, ETS1, EVX1, FAM135A, FAM90A1, FCER1G, FER1L4, FGD6, FRMD1, GDF15, GEM, GFOD1, GJA1, GOLGA2, GPRC5A, GRSF1, H1-1, HAS2, HDDC2, HLA-DRB6, ID1, IDH2, IER3, IGFBP1,
IGH, IL24, IL6, INSIG2, ITGA5, JUN, KCNN3, KCNQ3, KDM3A, KHDRBS2, KIAA0513, KIF5A, KLF2, KLHL21, KRIT1, KRT81, KRT85, KYNU, LCN1, LGI2, LIF, LOC441204, LRP5L, LSP1, MAFB,
MAFF, MAGEL2, MALL, MAN2B1, MAST1, MBL1P, MCF2, MCM6, MED13L, MED21, MED22, MEPCE, MMP20, MNX1, MORC3, MRPS18A, MSX1, MTMR8, MTSS2, MUC13, MUC3B, MXI1, MYBPC3, MYH7, MYO1C,
MYOT, NAA50, NAMPT, NBAS, NCF2, NDRG1, NDUFV2, NEB, NFIL3, NFKBIA, NHERF4, NPY1R, NSL1, NUP58, NUP98, OBP2A, PDE10A, PFKFB3, PHLDA1, PIP5K1B, PITPNM3, PLCB1, PLD1, PLG, PLIN1,
POLG, POLR2H, POU2F1, PPP1R15A, PPP1R3C, PPP2R5B, PRRX1, PVR, PYGB, RAB15, RAC2, RAD21L1, RBCK1, REEP1, RERE, RFPL1, RFX1, RIMS1, RIPK1, RND3, RPAP2, RPS4Y1, RSRC2, SAT1, SCG5,
SERPINE1, SH2D1A, SLC2A3, SLC2A4, SLC35A5, SMAD4, SNRNP35, SOD2, SORCS3, SOSTDC1, SPAG4, SPINT1, SRPK3, STC1, STC2, SURF1, TBC1D16, TBX3, TCHH, TEF, TFF2, TIPARP, TLR6, TMEM151B, TMEM156,
TMEM158, TNFAIP3, TNFRSF12A, TNFSF4, TOM1L2, TPBG, TRIB3, UBL3, UPP1, VEGFA, VIP, WDR33, YJU2B, ZEB2, ZNF385D, ZNF442, ZNF682, ZNF787

Decreased expression (216):
ALDH3B2, AOAH, TMEM209, RNF40, TPH1, MED24, NKX2-1, CDK5RAP1, MSTN, NCAM2, PDGFRL, TRAIP, ZNF204P, FASN, CA10, LRRC17, ALPI, CTDNEP1, SLC38A3, TOMM22, COL21A1, METTL9, TSPAN8, GPRASP3, PARM1,
PCDHB12, CCDC102B, FBXO5, STT3A, CXCL12, EGF, SAGE1, RNF2, SMCP, NIPSNAP2, PLA2R1, EPN1, ABI2, ANAPC1, CHD1L, TMEM53, IL1R2, TESMIN, H3-3B, CD37, BAAT, DAP, INS, ABCA8, SLCO1C1,
TMOD1, AP3B2, IAPP, JPH2, ZNF318, REL, CXXC4, CREB3L1, MN1, F12, WASL, VILL, RNASE6, SHH, G6PD, PRPF40A, RIBC2, ALPP, PSMF1, SPO11, URB1, KLF13, IRS1, EDNRA, MXD3,
HOXB5, IGHD, MYO1D, NUDT13, GIPR, BCAT2, UPK3A, SERPINA6, ACTL7A, APOC3, MT4, BUD31, PPME1, WIPI2, CARHSP1, LUM, P2RY13, DAPK3, OPRM1, LMAN1L, SKP2, MFAP3, ADAM15, MYT1L, FOXE3,
SLC16A5, ZNF518A, TP53TG5, AKAP13, NDUFC1, GLP2R, CEACAM5, TNNI2, CBR1, GOLT1B, C6, SRSF5, CD164, ALPK1, AIM2, EIF2S3, SSNA1, SERTAD3, SAA3P, MIA, SLC35D2, RBM23, IFNA21, ETFA, GLRA2,
CCR3, LIN28A, PGAM1, ZNF423, LSS, ADH1C, ADM2, SMPDL3B, ARHGEF12, APBA1, NDUFA8, POLE2, CORT, PPEF2, POU6F2, OR7E37P, OVOL1, FEV, SLC18A2, H2BC17, GJA3, METAP1, RAB25, FMR1, BRD7P3,
SPAG1, CYP26A1, CASP8, LTF, TNIP3, CNN3, GAS1, KCNMB3, SHCBP1, GFRA1, PPP2R2D, GPRASP1, CLDN7, ETNK2, PDGFA, ERCC8, ATP13A2, ADH5, IL2RA, CGA, HDGFL3, FOXA2, MMP13, CALML5, IGKV4-1,
TBCA, TRPV6, ADAM7, RPL10A, DLX5, DUSP2, FBXW11, SPINK5, SERPINB7, HS3ST2, H4C13, NTRK2, RBBP9, EFR3B, HNMT, HOXC10, INSL4, HPRT1, NEUROG2, LY6E, CLXN, ANXA1, BTN3A3, LRP2BP, AKAP1,
GGA3, ARHGDIB, ACVRL1, NADK, HS3ST3A1, TLR8, PLCG2, SNRNP70, PEG10, NBR1, DKC1, UCP2, NMUR1, FGF1, GRWD1, ZNF345

Study: GDS2193
Link: http://www.ncbi.nlm.nih.gov/geo/query/acc.cgi?acc=GDS2193
